AE-69-CH29_0.1uM
Homo sapiens, Harmonizome dataset NIBR DRUG-seq U2OS MoA Box Gene Expression Profiles

Dose=0.1uM, 3-Pyridinecarboxylic acid, 1-(2-(((diphenylmethylene)amino)oxy)ethyl)-1,2,5,6-tetrahydro-, GAT-1 Inhibitors targeting SLC6A12 (Novartis, 4515)

Link: https://pubchem.ncbi.nlm.nih.gov/compound/4515
Set type: drug perturbation
Association: gene-drug perturbation associations by differential expression of gene following drug perturbation
Measurement: gene expression by RNA-seq

Increased expression (7):
FBXW5 RPL37A GNA12 BUD31 TMEM217 ANLN PLD6
